# BRD-K09299610_4-(6-methoxynaphthalen-2-yl)-N,N-diphenyl-1H-1,2,3-triazole-1-carboxamide_HT29_6.0_h_10.0_um

Organism: Homo sapiens
Source: Harmonizome dataset LINCS L1000 CMAP Signatures of Differentially Expressed Genes for Small Molecules
Set type: small molecule perturbation
Association: gene-small molecule associations by differential expression of gene following small molecule perturbation
Measurement: gene expression by L1000 assay

Increased expression (11):
- PDLIM1 (PDZ and LIM domain 1)
- HMGCS1 (3-hydroxy-3-methylglutaryl-CoA synthase 1)
- LDLR (low density lipoprotein receptor)
- ALCAM (activated leukocyte cell adhesion molecule)
- IGFBP2 (insulin like growth factor binding protein 2)
- TPD52L1 (TPD52 like 1)
- FGFR3 (fibroblast growth factor receptor 3)
- SCD (stearoyl-CoA desaturase)
- INSIG1 (insulin induced gene 1)
- METRN (meteorin, glial cell differentiation regulator)
- SPAG4 (sperm associated antigen 4)

Decreased expression (12):
- CEACAM5 (CEA cell adhesion molecule 5)
- CKAP4 (cytoskeleton associated protein 4)
- COL5A2 (collagen type V alpha 2 chain)
- CPE (carboxypeptidase E)
- CRABP1 (cellular retinoic acid binding protein 1)
- DEPTOR (DEP domain containing MTOR interacting protein)
- DKK3 (dickkopf Wnt signaling pathway inhibitor 3)
- EPB41L3 (erythrocyte membrane protein band 4.1 like 3)
- HSPA1A (heat shock protein family A (Hsp70) member 1A)
- MUC2 (mucin 2, oligomeric mucus/gel-forming)
- PBX1 (PBX homeobox 1)
- TFPI2 (tissue factor pathway inhibitor 2)
